Gene list: Folic acid_KATO III
Species: Homo sapiens
Database: Harmonizome dataset Tahoe Therapeutics Tahoe 100M Perturbation Atlas
Description: Folic acid perturbation in KATO III cell line (Tahoe Therapeutics)
Set type: drug perturbation
Association: gene-drug perturbation associations by differential expression of gene following drug perturbation
Measurement: gene expression by RNA-seq

Increased expression (100):
- LMO7 (LIM domain 7)
- SPTBN1 (spectrin beta, non-erythrocytic 1)
- TMC5 (transmembrane channel like 5)
- H1-0 (H1.0 linker histone)
- POTEF (POTE ankyrin domain family member F)
- FAT1 (FAT atypical cadherin 1)
- AKAP13 (A-kinase anchoring protein 13)
- FTH1 (ferritin heavy chain 1)
- TNFRSF21 (TNF receptor superfamily member 21)
- EZR (ezrin)
- CD55 (CD55 molecule (Cromer blood group))
- ST14 (ST14 transmembrane serine protease matriptase)
- MBNL2 (muscleblind like splicing regulator 2)
- GAPDH (glyceraldehyde-3-phosphate dehydrogenase)
- UBE2H (ubiquitin conjugating enzyme E2 H)
- PICALM (phosphatidylinositol binding clathrin assembly protein)
- SEPTIN9 (septin 9)
- PTPN12 (protein tyrosine phosphatase non-receptor type 12)
- NDRG1 (N-myc downstream regulated 1)
- MYOF (myoferlin)
- BCL2L1 (BCL2 like 1)
- SNX9 (sorting nexin 9)
- SH3RF1 (SH3 domain containing ring finger 1)
- MACC1 (MET transcriptional regulator MACC1)
- CEMIP2 (cell migration inducing hyaluronidase 2)
- SLC7A11 (solute carrier family 7 member 11)
- UGCG (UDP-glucose ceramide glucosyltransferase)
- SMAD3 (SMAD family member 3)
- VMP1 (vacuole membrane protein 1)
- ADAM9 (ADAM metallopeptidase domain 9)
- PCSK5 (proprotein convertase subtilisin/kexin type 5)
- TMEM45B (transmembrane protein 45B)
- USP6NL (USP6 N-terminal like)
- MYH9 (myosin heavy chain 9)
- ITGA2 (integrin subunit alpha 2)
- ANXA11 (annexin A11)
- ANXA1 (annexin A1)
- LIPH (lipase H)
- CLMN (calmin)
- EMP1 (epithelial membrane protein 1)
- DSPP (dentin sialophosphoprotein)
- PLS1 (plastin 1)
- ARHGAP42 (Rho GTPase activating protein 42)
- P4HB (prolyl 4-hydroxylase subunit beta)
- TXNRD1 (thioredoxin reductase 1)
- GPRC5A (G protein-coupled receptor class C group 5 member A)
- FNDC3B (fibronectin type III domain containing 3B)
- SRRM2 (serine/arginine repetitive matrix 2)
- GFPT1 (glutamine--fructose-6-phosphate transaminase 1)
- GDA (guanine deaminase)
- TNRC18 (trinucleotide repeat containing 18)
- OXSR1 (oxidative stress responsive kinase 1)
- ESYT2 (extended synaptotagmin 2)
- RAB7A (RAB7A, member RAS oncogene family)
- TNFRSF10B (TNF receptor superfamily member 10b)
- NEK7 (NIMA related kinase 7)
- AVL9 (AVL9 cell migration associated)
- MACF1 (microtubule actin crosslinking factor 1)
- ARHGEF12 (Rho guanine nucleotide exchange factor 12)
- SMURF1 (SMAD specific E3 ubiquitin protein ligase 1)
- ANXA2 (annexin A2)
- IGF2BP2 (insulin like growth factor 2 mRNA binding protein 2)
- GARS1 (glycyl-tRNA synthetase 1)
- FGFR2 (fibroblast growth factor receptor 2)
- FHIP1A (FHF complex subunit HOOK interacting protein 1A)
- COPA (coat protein complex I subunit alpha)
- PPP1R15A (protein phosphatase 1 regulatory subunit 15A)
- LCOR (ligand dependent nuclear receptor corepressor)
- RBM47 (RNA binding motif protein 47)
- STK24 (serine/threonine kinase 24)
- PCDH1 (protocadherin 1)
- YWHAZ (tyrosine 3-monooxygenase/tryptophan 5-monooxygenase activation protein zeta)
- CLDN7 (claudin 7)
- IQGAP1 (IQ motif containing GTPase activating protein 1)
- MGAT5 (alpha-1,6-mannosylglycoprotein 6-beta-N-acetylglucosaminyltransferase)
- PPP2R2A (protein phosphatase 2 regulatory subunit Balpha)
- WWC1 (WW and C2 domain containing 1)
- NFAT5 (nuclear factor of activated T cells 5)
- PKM (pyruvate kinase M1/2)
- LRRTM4 (leucine rich repeat transmembrane neuronal 4)
- ENO1 (enolase 1)
- N4BP2L2 (NEDD4 binding protein 2 like 2)
- NEDD9 (neural precursor cell expressed, developmentally down-regulated 9)
- ARHGAP26 (Rho GTPase activating protein 26)
- COBL (cordon-bleu WH2 repeat protein)
- ATP11A (ATPase phospholipid transporting 11A)
- ESRP1 (epithelial splicing regulatory protein 1)
- SIK3 (SIK family kinase 3)
- DOCK5 (dedicator of cytokinesis 5)
- CTNND1 (catenin delta 1)
- COG6 (component of oligomeric golgi complex 6)
- MED13 (mediator complex subunit 13)
- AKAP9 (A-kinase anchoring protein 9)
- TES (testin LIM domain protein)
- TFG (trafficking from ER to golgi regulator)
- AREG (amphiregulin)
- EIF4G1 (eukaryotic translation initiation factor 4 gamma 1)
- PRSS3 (serine protease 3)
- RNASE1 (ribonuclease A family member 1, pancreatic)
- EEF1A1 (eukaryotic translation elongation factor 1 alpha 1)

Decreased expression (100):
- NPSR1 (neuropeptide S receptor 1)
- TPT1 (tumor protein, translationally-controlled 1)
- HSP90AA1 (heat shock protein 90 alpha family class A member 1)
- HNRNPA2B1 (heterogeneous nuclear ribonucleoprotein A2/B1)
- HSPA5 (heat shock protein family A (Hsp70) member 5)
- TRPS1 (transcriptional repressor GATA binding 1)
- GMDS (GDP-mannose 4,6-dehydratase)
- ATP1B1 (ATPase Na+/K+ transporting subunit beta 1)
- HSD17B12 (hydroxysteroid 17-beta dehydrogenase 12)
- ACACA (acetyl-CoA carboxylase alpha)
- TFRC (transferrin receptor)
- INTS6 (integrator complex subunit 6)
- SCD (stearoyl-CoA desaturase)
- ARL6IP1 (ARL6 interacting reticulophagy regulator 1)
- ANO1 (anoctamin 1)
- IMMP2L (inner mitochondrial membrane peptidase subunit 2)
- RPS24 (ribosomal protein S24)
- ATF7IP2 (activating transcription factor 7 interacting protein 2)
- HLA-C (major histocompatibility complex, class I, C)
- RRBP1 (ribosome binding protein 1)
- HSP90B1 (heat shock protein 90 beta family member 1)
- ACTG1 (actin gamma 1)
- TMSB10 (thymosin beta 10)
- RAD51B (RAD51 paralog B)
- CANX (calnexin)
- HSP90AB1 (heat shock protein 90 alpha family class B member 1)
- HSPD1 (heat shock protein family D (Hsp60) member 1)
- RPL23 (ribosomal protein L23)
- SOX4 (SRY-box transcription factor 4)
- SMC4 (structural maintenance of chromosomes 4)
- S100A10 (S100 calcium binding protein A10)
- COTL1 (coactosin like F-actin binding protein 1)
- CALR (calreticulin)
- EGLN3 (egl-9 family hypoxia inducible factor 3)
- AGR2 (anterior gradient 2, protein disulphide isomerase family member)
- RUNX1 (RUNX family transcription factor 1)
- AHR (aryl hydrocarbon receptor)
- EZH2 (enhancer of zeste 2 polycomb repressive complex 2 subunit)
- EIF5B (eukaryotic translation initiation factor 5B)
- SAMD12 (sterile alpha motif domain containing 12)
- DDX5 (DEAD-box helicase 5)
- SUPT3H (SPT3 homolog, SAGA and STAGA complex component)
- ALCAM (activated leukocyte cell adhesion molecule)
- SPDYA (speedy/RINGO cell cycle regulator family member A)
- NUFIP2 (nuclear FMR1 interacting protein 2)
- PTMA (prothymosin alpha)
- CALM2 (calmodulin 2)
- MTHFD1L (methylenetetrahydrofolate dehydrogenase (NADP+ dependent) 1 like)
- CBX3 (chromobox 3)
- AEBP2 (AE binding protein 2)
- EPCAM (epithelial cell adhesion molecule)
- SLCO1B3-SLCO1B7 (SLCO1B3-SLCO1B7 readthrough)
- TANC1 (tetratricopeptide repeat, ankyrin repeat and coiled-coil containing 1)
- HLA-E (major histocompatibility complex, class I, E)
- CEACAM6 (CEA cell adhesion molecule 6)
- LLGL2 (LLGL scribble cell polarity complex component 2)
- INSIG1 (insulin induced gene 1)
- DDX17 (DEAD-box helicase 17)
- UBAP2 (ubiquitin associated protein 2)
- ATXN1 (ataxin 1)
- RPL26 (ribosomal protein L26)
- GNAS (GNAS complex locus)
- TAS2R14 (taste 2 receptor member 14)
- TMEM123 (transmembrane protein 123)
- RPL34 (ribosomal protein L34)
- VTI1A (vesicle transport through interaction with t-SNAREs 1A)
- RTN3 (reticulon 3)
- CTNNB1 (catenin beta 1)
- YWHAE (tyrosine 3-monooxygenase/tryptophan 5-monooxygenase activation protein epsilon)
- TBC1D22A (TBC1 domain family member 22A)
- HNRNPH1 (heterogeneous nuclear ribonucleoprotein H1)
- ARHGAP6 (Rho GTPase activating protein 6)
- ATF5 (activating transcription factor 5)
- AGAP1 (ArfGAP with GTPase domain, ankyrin repeat and PH domain 1)
- GNAQ (G protein subunit alpha q)
- E2F3 (E2F transcription factor 3)
- DENND1A (DENN domain containing 1A)
- IFI6 (interferon alpha inducible protein 6)
- ABR (ABR activator of RhoGEF and GTPase)
- GPHN (gephyrin)
- SLC16A3 (solute carrier family 16 member 3)
- RPS21 (ribosomal protein S21)
- ZMYM2 (zinc finger MYM-type containing 2)
- GNB1 (G protein subunit beta 1)
- TRIM56 (tripartite motif containing 56)
- TBL1XR1 (TBL1X/Y related 1)
- WSB1 (WD repeat and SOCS box containing 1)
- IFRD1 (interferon related developmental regulator 1)
- NLK (nemo like kinase)
- SLC39A14 (solute carrier family 39 member 14)
- DEK (DEK proto-oncogene)
- DNAJA1 (DnaJ heat shock protein family (Hsp40) member A1)
- ZSWIM6 (zinc finger SWIM-type containing 6)
- BZW2 (basic leucine zipper and W2 domains 2)
- CCND1 (cyclin D1)
- PALLD (palladin, cytoskeletal associated protein)
- TRAPPC12 (trafficking protein particle complex subunit 12)
- SLC25A51 (solute carrier family 25 member 51)
- POF1B (POF1B actin binding protein)
- CDK13 (cyclin dependent kinase 13)
